# LJP008 HEPG2 24H-GSK-461364-10

Organism: Homo sapiens
Source: Enrichr library LINCS L1000 Chem Pert
Set type: genes differentially expressed after treatment with a drug or compound
Resource: https://clue.io/

Up-regulated or higher (49):
NSG1 AOC1 AGTR1 HBB CYP1B1 OXTR CCND2 TCN1 CLDN3 PDZK1IP1 SC5D GGT1 IDI1 ALDOC PFKL KLF6 S100A12 BEX1 F8 SLC3A1 ME1 EFS CDC42BPA HMGCR BCL2A1
IGFBP2 HMGCS1 QPRT RPS27L HMOX1 EEF1A2 PNKP ELOVL6 ITGBL1 MMP7 LAMP1 TCTN1 FDFT1 EGR1 TMEM97 LSS KCNJ16 MSMO1 NCF1C NSDHL HSPA1A VGLL4 ABHD4 FADS1

Down-regulated or lower (53):
- ABLIM1 (actin binding LIM protein 1)
- BZW2 (basic leucine zipper and W2 domains 2)
- CCL19 (C-C motif chemokine ligand 19)
- CCNA2 (cyclin A2)
- CCNE2 (cyclin E2)
- CDK1 (cyclin dependent kinase 1)
- CHEK2 (checkpoint kinase 2)
- CNN3 (calponin 3)
- COL3A1 (collagen type III alpha 1 chain)
- CXCL10 (C-X-C motif chemokine ligand 10)
- CXCL9 (C-X-C motif chemokine ligand 9)
- ENPP2 (ectonucleotide pyrophosphatase/phosphodiesterase 2)
- EXOSC4 (exosome component 4)
- F3 (coagulation factor III, tissue factor)
- GRWD1 (glutamate rich WD repeat containing 1)
- GUCY1A1 (guanylate cyclase 1 soluble subunit alpha 1)
- GZMB (granzyme B)
- HHEX (hematopoietically expressed homeobox)
- HLA-DQA1 (major histocompatibility complex, class II, DQ alpha 1)
- HOPX (HOP homeobox)
- HOXA5 (homeobox A5)
- IER3 (immediate early response 3)
- IGFBP5 (insulin like growth factor binding protein 5)
- IL1R1 (interleukin 1 receptor type 1)
- IRS1 (insulin receptor substrate 1)
- LEF1 (lymphoid enhancer binding factor 1)
- LTB (lymphotoxin beta)
- LXN (latexin)
- MAGEA3 (MAGE family member A3)
- MCTP1 (multiple C2 and transmembrane domain containing 1)
- MICAL2 (microtubule associated monooxygenase, calponin and LIM domain containing 2)
- MMP12 (matrix metallopeptidase 12)
- MORC4 (MORC family CW-type zinc finger 4)
- NFE2L3 (NFE2 like bZIP transcription factor 3)
- NME1 (NME/NM23 nucleoside diphosphate kinase 1)
- PCP4 (Purkinje cell protein 4)
- PLS3 (plastin 3)
- POLE2 (DNA polymerase epsilon 2, accessory subunit)
- PPIC (peptidylprolyl isomerase C)
- PRDX2 (peroxiredoxin 2)
- PRMT3 (protein arginine methyltransferase 3)
- PUS7 (pseudouridine synthase 7)
- SELENOP (selenoprotein P)
- SERPINB3 (serpin family B member 3)
- SERPINB4 (serpin family B member 4)
- SERPINF1 (serpin family F member 1)
- SFN (stratifin)
- SH3BP4 (SH3 domain binding protein 4)
- SPTSSA (serine palmitoyltransferase small subunit A)
- TFRC (transferrin receptor)
- TOP2A (DNA topoisomerase II alpha)
- TSPAN6 (tetraspanin 6)
- UBE2C (ubiquitin conjugating enzyme E2 C)
